Gene set: Fenretinide
Species: Homo sapiens
Database: Enrichr library LINCS L1000 Chem Pert Consensus Sigs
Set type: genes differentially expressed after treatment with a drug or compound
Resource: https://maayanlab.cloud/sigcom-lincs/#/Download

Up-regulated or higher (242):
FOSL1, PLAUR, ZHX2, GRB7, STT3A, STC2, FGFR2, DDX21, HSPA5, TCEA1, RGCC, RELB, DNAJB1, SPRY2, PTX3, VOPP1, PARP2, CTH, NTRK2, AKAP12, AKR1C1, UPP1, DDIT4, CYP4B1, BTG3,
PIP, SMAD3, PSMD2, TXNDC9, P4HA1, G0S2, GBE1, HOXB7, HSPA8, TXNRD1, MRPS16, SLC43A3, TMPRSS4, EIF5, GLA, MECOM, GCLM, ITCH, FOXG1, MAPK13, RIPK2, ID1, ARHGEF2, POU2AF1, ENO2,
HOXB2, KIF2A, S100A2, TSKU, ABHD4, AK4, GPM6B, SEL1L3, CD163, SLC2A1, CTSK, NFKBIA, HSPD1, ZFAND1, TRAM1, LARP6, GREM1, ADM, GDF15, DNAJB9, CHN1, CBR3, GPRC5A, BCAT1, MME,
FKBP11, TGFBI, CHORDC1, DKK1, SLC38A2, EIF2AK3, LPAR1, MT1M, JMJD6, BMP7, SLC7A5, ATF5, MDK, SAT1, POPDC3, MXI1, LAMB3, PTGS2, KRT7, HMGA1, RABGGTB, PTGES, MTHFD2, TRIM16, CEBPB,
TAF1A, RND3, RAPGEF2, EIF2S2, UBA6, HSPA1A, TBL1XR1, BHLHE41, HYOU1, AKR1C2, SHMT2, AKR1B10, PFKFB3, VCAM1, IL15, ESR1, IER3, IFRD2, HMGCS2, DDIT3, ANXA1, DNAJC2, CYP1B1, RCN1, EAPP,
PLPP2, SERPINH1, EIF2S3, PLAU, ISG20, XBP1, CEBPG, MRPL18, PFN2, SLC3A2, LOX, MYC, ATF3, PSAT1, CHAC1, DHRS3, AQP3, UCHL1, CD40, PPARG, SPHK1, PGD, PSMA7, ARNT2, MBOAT7,
ANXA10, GADD45A, ADORA2B, KRT13, EIF4EBP1, WNT5A, CBS, SDF2L1, PLTP, PLIN2, TPBG, GNLY, ATF4, FNDC3A, S100P, CXCL8, HSPH1, HK2, NRIP1, RGS4, TXN, GPX2, FGF2, RHOF, SQSTM1,
SLC1A5, PYCR1, MANF, HBB, GABPB1, EIF5A, HSPA6, ARPP19, PPP1R15A, HBEGF, LHFPL2, DNAJA3, SLC30A1, NAMPT, KLF10, FTH1, PHGDH, VEGFA, ADIRF, ASNS, UGDH, XPOT, CA2, AKR1B1, ODC1,
AKR1C3, IFRD1, HBD, MAFG, JCHAIN, TNFAIP2, INHBA, HSPA13, TWIST1, MCL1, TRIP6, ECPAS, GAREM1, IER5, BAG3, SLC7A1, CANX, ARMCX3, SEMA3C, FABP4, PIR, MLLT11, IRF1, HSPA9, LOXL2,
HERPUD1, PDIA6, BLVRB, LYPD1, HMOX1, ABCC1, TRIB3, NKX3-1, ASPH, SRPX2, SLC7A11, WDR45B, DUSP5, CHI3L1, NQO1, NETO2, C1R

Down-regulated or lower (242):
KCNN2, SLC75A1, OLFM1, TRPM4, CHGB, GRAMD1B, GATA6, TOX3, ASRGL1, ITGAL, PEG10, CKM, GALNT11, TUBA1A, ST3GAL6, ARHGEF3, CD93, ALDOC, NDUFA5, NREP, CKB, ABCA3, CTSH, COL15A1, DLK1,
SNX1, LIMA1, PCNA, POLR2L, SELENOW, XYLT1, SELL, GAS1, SAMSN1, ANXA4, RAB38, RBP1, IGSF3, MAF, PAFAH1B3, LSS, FNBP1, PDCD6, COL4A3, CELSR2, DSP, FDPS, ABAT, ACTA1, SKP2,
MGP, ACTN2, CDC25B, MXRA5, COBL, AGT, IFITM2, DAAM1, PHACTR2, PLCB3, EVL, SREBF2, SFRP1, PMEL, NEDD8, FKBP3, TSPAN12, HMGCS1, RAB40B, ATP10D, ANKRD46, S100A4, S100A7, AKAP7, NR1H2,
STUB1, COQ8A, FUCA1, APOA1, ANXA3, AGR2, DPM3, CST3, LGALS2, SPTSSA, PLCB4, GATM, NFIB, ISG15, DHCR7, SELENOP, SQLE, TMCC1, DAPK1, SPRY1, NSDHL, B4GALT6, CYP26B1, PXMP2, DHFR,
GPR183, FGFR3, FBXL5, STMN1, CAPN3, COX17, C7, TRIB2, LYST, CYB5R3, ADARB1, MAN2B2, BTBD3, CALD1, CAV2, CHCHD7, ALDH3A2, CHN2, ITM2A, TXNIP, SCD5, CYCS, ZBTB18, GGCT, ASCL1,
CITED2, ARHGDIB, SLC4A4, CCDC92, DPP4, RTN2, IDH2, RAB5C, OLFM4, TST, TYRP1, CAMK2N1, PCYOX1, CTSV, RTL8C, IMPA2, SMYD3, MEIS1, OPN3, GSTA4, FLRT3, LGR4, CDH1, GALNT2, GRN,
BSG, PVALB, TSPAN4, SERPINF1, COL18A1, CCNB2, MYCN, UBL5, SLC1A1, SIGIRR, MARCKSL1, TM7SF2, PEBP1, AHSG, PEG3, NDUFA7, TPSB2, ARMCX2, IFT57, TTN, ZDHHC11, RNASE6, INSIG1, OGDH, LRPAP1,
ATP5F1D, AP2S1, FDXR, PDLIM3, MDH1, KRT1, CETN2, KCNK3, PDZK1, GRB14, CWH43, ADCY9, STAR, BEX1, GREB1, AKR7A2, AKAP13, MSRB2, TECR, BCL11B, SLC3A1, SLC25A1, ENOPH1, CAND1, PLAGL1,
APOA2, SLC26A2, TPSAB1, SERPINA3, ABCD3, CLEC11A, TPPP3, IDI1, SNRNP25, BCL2, ATP5ME, SERPINB9, ACYP2, SLC25A4, CAPZB, HMG20B, CES2, THOC7, ABHD17A, MSMO1, CLIC3, TCAF1, DEGS1, NPY, NHERF1,
SH3BGRL, GNAI2, ATXN1, APOB, PNMA8A, TMEM14A, AGRN, PRKCB, ICMT, TBC1D16, ACLY, PLCL1, PIN1, MGAM, ADGRF5, SERPINB2, ARL6IP5
